SA-424371
Homo sapiens, Enrichr library LINCS L1000 Chem Pert Consensus Sigs

Set type: genes differentially expressed after treatment with a drug or compound
Resource: https://maayanlab.cloud/sigcom-lincs/#/Download

Up-regulated or higher (244):
A2M, VASH2, NFASC, GSTA1, OXTR, WFDC2, PPOX, PON3, ABCA3, RRM2, KIF20A, TNNI2, SYNM, LDB2, CCN2, TTN, SNX10, TMSB15A, BASP1, TSPAN12, C1QA, SLC26A2, SCN3A, MET, SCGB1A1,
CPB1, CCL19, DCLK1, TGM2, NLGN1, WIF1, BBOX1, MYH3, HPRT1, PBK, GREB1, SFRP1, PDLIM3, DIPK1A, C1R, ADGRG1, PPP1R9A, RTN1, CDC42EP3, FOXG1, FEN1, CSRP2, ACTG2, ACTA1, EPHX2,
AMACR, IFT57, MPZL2, LEPR, ACAT1, TTF2, GNPTAB, CP, NCALD, ICAM1, GABRP, HSD17B6, MUC16, SYT1, PDLIM5, NOX4, C3, CPOX, COBL, ELF5, CDK19, MARCO, GRIA2, FAM149A, TNNI1,
C1S, TM4SF1, CNN1, C4BPA, RECQL, PELI1, SCGB1D2, MYOT, CDH2, ORC5, LY6E, DPYSL2, NECTIN3, FBLN5, BCHE, C1RL, MAOB, FKBP11, ATP8A1, CPM, PALMD, SERPINI1, SEMA6A, STK39, RFTN1,
HOPX, RUNDC3B, DES, ACTC1, NFKB2, ACP2, CSRP1, SOAT1, DPYD, FOLR1, PLA2G2A, ASPM, PDZRN3, IGFBP1, UGT2B4, SCGB2A1, GNE, PON1, INTS13, PCP4, HMMR, NDRG2, MID1, AQP3, PCDH9,
KRT5, FMO3, IGFBP5, ZIC1, MSMB, NES, HLA-DPB1, CXCL12, NPTX2, ABCB1, TMX4, RBPMS, PLPP1, CFH, TSPAN6, HLA-DMA, CACNA1D, REXO2, F13B, DMD, NIT2, TOP2A, ADH1B, ADAMTS1, KRAS,
ZBTB16, SERPINE2, JPT1, IL32, MSLN, PLEKHB1, APOD, NEK2, RRBP1, SETBP1, PMPCB, HLA-DQB1, HSPA2, OGFOD3, KRT15, CCNB2, CUTA, KRT23, ABCA8, DEPP1, CADM1, TAGLN, TULP3, MYH10, ALDH1A1,
RRAS2, KLHL41, TNFSF10, CXCL14, SGK1, CXADR, SERPING1, NNMT, IGFBP6, DDAH1, TNNT1, NFIB, VTCN1, TNS1, ACTR3B, AKAP12, PRPSAP1, CLCA4, CYP1B1, MEIS2, KRT14, CNR1, MYH11, SLC27A2, CD320,
TPPP3, RPS4Y1, PYROXD1, PCOLCE2, MGP, NRCAM, RELN, CRP, SERPINA3, PLA1A, ANGPTL3, LGR5, SOX10, SPOCK1, PAFAH1B1, TACSTD2, SORBS1, EIF1AY, LPCAT1, VSIG4, PRUNE2, ALDH8A1, TIE1, KIF14, NUP85,
CLU, SERPIND1, AGTR1, RARRES1, SRPK2, RAD51AP1, NFATC3, SLPI, CRYAB, C1QB, NEDD9, GGH, CYP39A1, MCOLN1, CFI, SPARCL1, CD55, OAT, MRPS16

Down-regulated or lower (238):
COL5A2, PFKP, PLEKHF2, ARHGEF12, VDR, FYN, MXRA5, CDC42SE1, SPINK1, SLC7A5, KIF2C, RSL24D1, CCK, CSTA, UQCRH, SCD, NMB, RAB32, TNFRSF10B, TFF2, ITGA6, DDIT3, UBR5, DEFA4, CXCL9,
KIF1A, KDM6A, GJA1, IL6ST, YWHAE, PTGES, AKR1B10, G0S2, PRKCH, TNFAIP2, HHEX, SRC, PITX1, KIT, TTC3, DEFB4A, PI3, PGF, GAA, LRRC15, GATM, CDCA4, MPO, YWHAZ, AP1M2,
MMD, DNMT1, ALDH3B2, GPX2, CTSE, PLAUR, COL15A1, OLFML2A, NDUFC1, NNT, ARHGAP32, LCN2, STC2, UBE2E3, RSRC2, DHRS9, PLVAP, TGFA, VILL, CSF3R, ITM2C, ATF3, SRSF6, R3HDM4, SLC7A11,
FOSL1, MMP12, NQO1, CPA3, RBM39, KLK8, GSTM3, SET, CRK, ADM, SCML1, EFHD1, RAB25, HSPG2, HAL, MMP11, ACVR1, CHST1, HNRNPL, ZNF665, LOXL1, TP53, SLC35G2, ZMAT3, PPIF,
PLEK, COL6A2, PPID, SERPINB2, CHN1, HINT1, PJA1, SNAI2, AZIN1, SLC39A4, S100P, SRSF5, CD164, COL10A1, CSTB, ANXA10, CHST15, HLA-B, ASAP1, TFRC, ACKR3, LMO2, PF4, S100A7, LGALS4,
CTSL, LRP8, CFD, RNASE3, EEIG1, EGLN3, NKX2-2, ELF1, ABHD4, NELL2, ELANE, COL11A1, LYZ, ITGAE, HSPD1, PJA2, CA2, RGCC, CALML5, EVI2A, TOB1, ATP2A3, RAB11FIP1, ACTB, POLR2K,
TRIB3, SKAP2, ASPH, MST1R, BIK, STX1A, EPHA4, SORD, WAC, RNF24, PPBP, MAFG, IL7R, ALDOA, BTG3, DGAT1, ABCC3, MAPT, DUOX2, F13A1, PIP4K2B, EIF4G2, PRSS3, GLIPR1, JAG1,
TPM4, ERBIN, PMEPA1, PLAU, CXCL8, CLC, TMPRSS4, NOTCH3, CAPRIN1, TMBIM1, LYST, ACAT2, PLAC8, CPE, AHNAK2, CNTNAP2, ZNF91, EPS8L3, TRIM16, MTMR11, ZNF264, RNF167, HNRNPK, HOXB2, METRN,
ZNF395, CCND1, HOXC6, CDKN1A, COL5A1, CTSZ, GABRE, CLTB, GPATCH8, SAT1, FLNB, HNRNPH1, S100A12, ARTN, TLK1, KYNU, ALDH2, RUNX1, CCNB1IP1, CTNNB1, CPT1A, S100A8, CNN2, PPP6R1, ANXA1,
RPS27L, OLFML2B, FTL, S100A9, PAK6, CHAC1, LHFPL2, LOXL2, SMOX, EMP3, HMOX1, RAB13, CTSG
